CRCGN008_HEPG2_24H:B13
Homo sapiens, Harmonizome dataset Carcinogenome Chemical Perturbation Carcinogenicity Signatures

metronidazole 41.0 um perturbation at 24 h in HEPG2 (Carcinogenome)

Set type: small molecule perturbation
Association: gene-small molecule perturbation associations by differential expression of gene following small molecule perturbation
Measurement: gene expression by L1000 assay

Increased expression (23):
ST3GAL5, INPP4B, E2F2, NUDT9, ADRB2, MAPKAPK5, NOTCH1, NR1H2, FZD1, CHEK2, CEP57, MAP7, SCRN1, DNMT3A, DNAJB2, LPAR2, LOC122526780, RFNG, MBOAT7, MLH1, VPS51, ESRP1, OCLN

Decreased expression (23):
- PCNA (proliferating cell nuclear antigen)
- NGRN (neugrin, neurite outgrowth associated)
- HERPUD1 (homocysteine inducible ER protein with ubiquitin like domain 1)
- LDHD (lactate dehydrogenase D)
- FASTKD5 (FASTK mitochondrial RNA regulator 5)
- CCNB2 (cyclin B2)
- CD320 (CD320 molecule)
- NRIP1 (nuclear receptor interacting protein 1)
- RHEB (Ras homolog, mTORC1 binding)
- TM9SF3 (transmembrane 9 superfamily member 3)
- FABP5 (fatty acid binding protein 5)
- PKIG (cAMP-dependent protein kinase inhibitor gamma)
- RFC2 (replication factor C subunit 2)
- DDIT4 (DNA damage inducible transcript 4)
- PCK2 (phosphoenolpyruvate carboxykinase 2, mitochondrial)
- PDK4 (pyruvate dehydrogenase kinase 4)
- MAVS (mitochondrial antiviral signaling protein)
- CXCL2 (C-X-C motif chemokine ligand 2)
- LRPAP1 (LDL receptor related protein associated protein 1)
- CCP110 (centriolar coiled-coil protein 110)
- DDRGK1 (DDRGK domain containing 1)
- CCL1 (C-C motif chemokine ligand 1)
- SNRPB (small nuclear ribonucleoprotein polypeptides B and B1)
